# BRD-K67808578_1391-0741_A549_24.0_h_10.0_um

Organism: Homo sapiens
Source: Harmonizome dataset LINCS L1000 CMAP Signatures of Differentially Expressed Genes for Small Molecules
Set type: small molecule perturbation
Association: gene-small molecule associations by differential expression of gene following small molecule perturbation
Measurement: gene expression by L1000 assay

Increased expression (74):
BIRC3, TAP1, AKR1C2, ATF3, KRT20, PSMB9, EPAS1, CTSE, SPINK2, SULF1, PIK3IP1, PIEZO2, NFKBIA, GPX2, GOLGA8B, SYNPO, GBP2, HLA-F, CCL20, PSMB8, ISG15, SOD2, FILIP1L, SERPINE1, DKK3,
SLC35F2, DPYSL3, TNIP1, SLC6A8, OPTN, RFNG, PBX3, OBSL1, RELB, ITGAV, LAMC2, 1060P11.3, IL32, RFTN1, HLA-G, KLF4, DEPP1, CBR3, AKR1C1, ROBO1, VNN1, CD9, CD52, EI24, ADAM17,
LAMB3, HLA-E, GAS6, FEZ1, TTC39A, SFN, BIK, LGALS3BP, TP53I3, ASS1, IFI27, TRIM29, WDR45, HLA-C, MAP1B, AHNAK, UCHL1, SMAD3, RUNX1, LAMA3, HLA-B, ABHD4, DNAJB2, TRIM22

Decreased expression (96):
RACGAP1 BMI1 RPA3 HMGB2 ALDH1A3 HOXC6 PLK4 NME4 RPL39L IFITM2 PLAGL1 VRK1 DBF4 ORC6 TSPAN4 ZWINT FANCI IFITM3 TPX2 RFC2 RGS2 CHSY1 NET1 CCNA2 CYTL1
LIG1 DPT RRM2 CENPA UBE2S GRB14 PLK1 RFC5 RFC3 CXCL12 TCAF1 DTL PITPNC1 FGF13 SPAG5 MKI67 NCAPG2 GINS2 PPP1R1A NPY TCN1 HMGB1 MCM6 ENPP2 FABP5
STMN1 DCK ITM2A SRGN CDK1 SFRP1 ITGB5 GINS1 TOP1 AKAP7 SUV39H1 ATF1 S100A1 GEM CKS1B CENPU KIF2C CCND1 TMPO PRMT1 TOP2A NR2F2 POLE2 CDC6 MELK
GLRX UBE2C PBK KIF15 SHCBP1 PRC1 CMC2 UGCG WWTR1 PGAM1 TSPAN13 PHLDA1 RGS1 APOD CEP55 EZH2 KIF20A MAD2L1 CDC25A KIF18B DLGAP5
